CRCGN017_MCF10A.WT.HP_24H:J01
Homo sapiens, Harmonizome dataset Carcinogenome Chemical Perturbation Carcinogenicity Signatures

2-chloro-p-phenylenediamine sulfate 99.8 um perturbation at 24 h in MCF10A.WT.HP (Carcinogenome)

Set type: small molecule perturbation
Association: gene-small molecule perturbation associations by differential expression of gene following small molecule perturbation
Measurement: gene expression by L1000 assay

Increased expression (711):
HMOX1 ABHD4 RAP1GAP TXNRD1 WIF1 GLRX TICAM1 GFPT1 OXSR1 PTGS2 MTHFD2 MLLT11 CTSL CHIC2 SQSTM1 AARS1 ARHGEF2 CCNA1 KEAP1 FHL2 NPC1 ALAS1 KCTD5 LRP10 P4HA2
LOC128125814 NUCB2 KLHL21 DNAJB2 WFS1 ARCN1 ARMCX3 STK10 POLD4 GPC1 CDPF1 TES LARP6 COMP SLC7A11 DNAJB9 PCK2 GARS1 PMAIP1 CEMIP2 RELB SLC1A4 STX1A TNIP1 EIF2AK3
SLC35B1 VPS11 EDEM1 DDX10 TP53BP2 MAFG TRIB1 HDLBP WIPI1 MANF FYN CSGALNACT2 MYL9 HBEGF RALA CEBPG HERPUD1 TERF2IP STX5 PHGDH SRP54 ACAA1 TUFT1 ANO1 IER3
PLEKHM2 IGF2BP2 GABARAPL1 UGDH ITCH HYOU1 DNAJC3 TRIB3 CLTC NDEL1 ST3GAL1 DVL1 LIN37 AP1G1 CD55 AFF4 SCFD1 CCDC92 STX4 PPP1R15A PDXDC1 DLGAP4 HSPA5 ISG20 EHD1
NRBF2 CARS1 SH3BP5 SLC9A1 FICD SLC3A2 IST1 TMBIM1 RIOK3 VSIG2 STXBP1 CYP4F11 INPP1 GRB10 UFM1 NUPR1 STC2 STIMATE CANT1 DYNC1LI2 REXO2 SEC24A SPAG9 NFE2L1 NCK2
MYH9 FOSL1 DUSP14 MYLK SNX11 GRAMD2B GCLM BSDC1 KCNK1 RAB11FIP5 TFE3 RABGEF1 MAP1LC3B SDC4 BLVRB SQOR PLAUR DYRK3 G0S2 PLK3 MACO1 GMPPA MAP1B NIBAN1 PGPEP1
RUSC2 PKP1 RAB9A PSMD2 KRT34 ABHD6 KCMF1 ARL8B MAP4K4 AVPI1 TMEM40 ELF4 DUSP8 COPB1 P3H1 ATF3 FZD7 LAMB3 RRAGC IFRD1 FAM114A1 ARFGAP3 MYO10 MAFF SPTLC2
RNF103 PYCR1 SLC33A1 CDC34 COLGALT2 SOX9 PPARG CCPG1 SARS1 WDR44 GAREM1 ATG101 GCC1 ULBP2 EPHA2 KIF3B PDGFA UPP1 CUX1 XPOT WNT5B ATG2A ASNS FBN2 RAB8B
RASAL2 S100P MSX2 GDI1 LGALS8 MMAB FOXJ3 OSGIN1 B4GALT4 CADM1 ZW10 KRT17 GSK3B PTPN12 PLCD1 ACVR1 GID4 KLF4 UBE4A PGM3 INHBA PYGB VPS37C PXDC1 TSC1
MED8 PHF20L1 USP36 ARF4 GORASP2 ZC3H12A SPATA2L HSPA13 FOSL2 BRAF VEGFC BAMBI ATOSB CLDN4 TTLL7 RHOG SEC31A PRSS3 SEC24D PLEKHO2 CREB5 NUP58 ZPR1 CAPN6 TMEM39A
VAT1 CLIP4 TFF1 ANKRD11 ARHGEF18 TJP1 ABLIM3 USP8 CSRNP2 SERPINE2 FEM1C P4HB COPZ2 NQO1 IRS1 DCTN1 CSF2 SOWAHC SETD5 CAMTA2 CALU RHOF PTS PPP2R5B SCRN1
ZRSR2 ITPRID2 YARS1 ALOXE3 ARFIP2 TIPARP ACTN4 LOC127933115 TALDO1 SMURF1 CPTP EIF4G1 DOCK5 EVA1B RLF BCL7B CAP1 CYB5R2 ZNF426 R3HDM4 OPLAH CIRSR TRIM13 RYBP TCP11L1
ELOVL1 MLPH ACTR3 RMC1 GTPBP2 DAPK3 DDX43 GPX2 SUCO GNAI2 HCFC2 GPR137B MMP24OS LOC114841035 AZIN2 SRPRA GNL1 ATF4 ATXN2 KLC3 HSPB8 ZNF281 ST6GALNAC2 TBC1D8B UBXN6
TESK1 PTPRG SLC2A1 ACTC1 RRBP1 SAP130 CALCOCO2 NFKBIB DUSP5 CDCP1 SHMT2 CSNK1E NR1D1 MICALL1 ZMYM5 TMEM127 PRDX1 RUBCN KCNG2 IL1RAPL1 NANS MINDY1 TRIP12 RUNX1 KDM6B
MKLN1 ABCC1 SLC31A2 KIAA0513 TRIM8 BCL2L2 CDC73 IGFBP3 SNAI1 RIPOR1 NTM SEC62 SERPINE1 CREB3L2 SEC16A ADM NOP10 GOLGA4 GSTM3 RNF24 EEIG1 SH3GL1 SERPINB7 CABYR USO1
PLA2G15 TOM1 SPANXB1 SEMA3B FTL ZFAND3 MXD1 YAP1 ODR4 YIPF2 TBC1D17 ZCCHC24 CRISPLD2 TRIP4 HINFP IL1A RELA C6orf89 DENND5A MED13 SEC22B OSBPL2 LRCH3 HYI WBP4
UBE2O EIF4G3 AKAP17A SLC31A1 ZFPM1 FDX1 PPP1R11 SLC12A6 ELMO2 TINF2 SYNC SEC23B SEC24C PPARD MGRN1 SLC1A5 GMEB2 KLF13 LMTK1 TMEM184B H1-0 TAGLN CLN8 LIF DDX27
OLAH MARK4 SERPINB8 GOLT1B CHAC1 LRRFIP1 NCOA3 SLC22A17 GREM1 NRIP1 SEC61G NGLY1 HECTD3 STAM2 CLTCL1 METTL22 DOK7 JUND ATP2B1 JMJD7 ZNF222 VPS37B CBR3 HIPK2 MGLL
SMAD3 GFOD1 RTN4 IGF2R ITGA5 DNAJC1 CNN1 RAB3GAP1 GCNT1 FOXO4 AKTIP STAU1 PCDHB16 TMEM41B CALCOCO1 RASL10A SEC13 TNFRSF11B UBA6 SLC2A3 ZNF365 LIN7A MALT1 WBP2 TGFB1I1
TBC1D2 IL11 LMX1B RND1 HDAC5 DIXDC1 ZMYM2 CYB5R3 SDCBP POPDC3 TOX4 CYP1B1 LMO4 ARHGAP32 CDR2L TMEM47 CYTH2 TARS1 KRTAP1-1 TFG KDM5A SAR1A ATG9A TTBK2 ZNF592
MMP17 AQP5 XIAP IGHMBP2 HEATR6 CAVIN3 SERP1 EMC3 HBB PLIN2 BTG1 THBS4 JOSD1 AMOTL2 ATG13 LRRC42 LRRC32 STUM STX12 MOK ABL2 NGF MICAL2 FOXO3 EGR1
KLHL24 VPS4A TNFRSF1A PAPPA2 IRF7 DRAP1 UAP1 CCDC93 CST4 ILRUN GPT SAP30BP PIGV FN1 USP11 MAN2A1 GTPBP1 PRRG1 ERO1B BRD4 PLEKHF1 MBD1 TUBB2B OSBP TUBB4A
ANXA10 XYLT1 RAB21 GOSR2 ACBD3 ADAMTS2 RPS6KB1 DUSP10 CHMP2B TEX14 TBL1X RAP1B KHNYN DSPP SPTAN1 PALLD TFF3 RAB11FIP2 PLEC POMP USP9X SH2D2A YY1AP1 TANC2 BCAR3
ACAN RAB32 TIMP2 EP300 OSTF1 TUT1 YIPF1 UBQLN2 WARS1 PALM2AKAP2 ADAM12 IL6 SLC35F5 MAP3K3 GTF2IRD1 CHPF2 CEMIP TMUB2 NR2C2 NAA35 RABGGTA LASP1 OVOL1 SLC39A14 SIK3
SNAP29 MKNK1 CTIF DMTF1 ARID5A RAP1GAP2 PANX1 AGPAT4 WWC2 SLC25A44 RRAS EFCAB6 PAOX COPG1 PEA15 KRT33B ULBP1 SLC6A9 TAC3 CES1 CYTH3 CDK2AP2 TBX3 UBAP1 PPP1R13L
RALB RPN1 OGFRL1 SPOCK1 GADD45A EFNA3 ELL2 SLC4A7 N4BP1 GOLGB1 CRCT1 ABCD1 TRIM23 GABRB1 CHMP4B TFF2 PSD3 CXCL8 TRAM2 RAB1A P4HA1 PSME4 CLIP3 PCYT1A LZTR1
SLC2A14 NEDD4L ERCC1 OCLN EZR CRLF2 STAM ARHGEF40 HBA1 RNF19B SMURF2 RAB11FIP1 MYDGF DYNLT3 SEC61B ARMCX2 NKX3-2 RNF39 LTBR TNFRSF1B ZNF212 CDK7 ATF6 ZBTB22 PJA1
BCL2L13 NCF2 PPP3R1 PRR16 CEP104 IP6K1 CD63 COL11A2 ZYX UBN1 GCC2 CST2 AP5Z1 ITPKC UBXN4 SLC38A1 ZFPL1 UPK1A CDK5RAP3 ZFP36 ARHGAP5 TSG101 TNFAIP1 UBXN7 CEND1
TENM3 CCDC186 LSR DKKL1 LOC107987462 CPLANE2 PTX3 ALCAM SIK2 GATAD2A MICAL1

Decreased expression (806):
UBE2C, STMN1, PLK1, KIF20A, PSRC1, CDC20, CDK1, CCNB2, POLE2, PCNA, CCNA2, C1QBP, CRYZ, HMMR, TOP2A, AURKB, RUVBL1, MCM3, TARBP1, BIRC5, ASPM, BZW2, CDK4, UBR7, PIMREG,
KIF11, NIPSNAP1, TMEM109, KIF14, B4GAT1, IARS2, NEK2, KIF4A, UQCR10, CENPA, DCK, DERA, DLGAP5, CDCA8, TRIP13, CDC25C, AURKA, ASF1B, CDC45, NT5DC2, DARS2, NUSAP1, PSME1, KIF15, HJURP,
HADH, GINS2, HDAC2, SUV39H1, COX16, PBK, BRCA1, DEPDC1, OXCT1, MYC, OIP5, NDUFA9, NUP85, MAD2L1, TPX2, EXO1, CCNF, TROAP, CETN3, MIS18A, CCT5, SPC25, CDCA3, VRK1, PARP1,
NCAPD2, CCNB1, SLC5A6, PTTG1, GEMIN6, ITGB3BP, PSME2, FIRRM, HOXA5, FKTN, CD320, ADI1, SESN1, POLD1, PSMG1, ACYP1, TMPO, MCM6, RPIA, ERCC6L, RPA3, DTL, DDIT4, MCM10, YKT6,
TP53, CKAP2, TSPAN6, NCAPH, KIF18A, DHFR, NAT10, SPDL1, DSG2, METTL8, FANCI, ENOPH1, ELOVL6, MKI67, CYCS, HMGB2, DNMT1, NDC80, MPHOSPH9, SLC25A10, TIMM9, ARID4B, OSGEPL1, ACOD1, MRPL11,
BOLA1, NUP93, TACC3, TMEM50A, FOXM1, MCMBP, MRPL12, HNRNPA2B1, KIF18B, POLR1A, NDC1, HSD17B8, TRAP1, GINS1, CHRNA5, LMNB1, DECR1, SKIC8, RMI1, EBNA1BP2, MCM7, SEPHS1, TUFM, WDR3, CEP55,
RFC3, PALB2, TRMT5, PLSCR1, NTHL1, DTYMK, SCGB1D1, POP5, SIGMAR1, CENPE, SRSF2, PARPBP, PSIP1, BID, NHP2, FASTKD1, SMC4, LSM2, TSPAN3, FAM216A, MTHFD1, CDC25B, UBE2G2, SNRPA, PARG,
PAXIP1, BCS1L, HMGB3, CBX3, ITGAE, TTK, DUT, MCM5, SDHB, RBMX, FBXO5, NASP, KIF23, CCT7, SNRNP40, CDK2, NCAPD3, XRCC6, PCBD1, PGAM4, ICE2, PRC1, PDSS1, SDHAF3, GTSE1,
ADH5, DNAAF2, S100A4, PSMB8, CA9, POLE3, SGK1, FLOT2, NUP133, MRFAP1L1, FASTKD5, CDT1, CENPM, GPSM2, MYCBP, ATP5F1B, SPAG5, HNRNPR, PYGL, KIF22, BLM, TDP1, SNX17, UXT, PPA2,
GINS3, MKKS, FAM111A, TOMM6, DDX46, NUP37, AMDHD2, LRIG1, PAFAH1B3, CDKN3, ANAPC1, ZNF83, RRM2, NCAPG2, NSMCE4A, EZH2, ZNF544, CAPRIN1, GLOD4, SNRPE, GTF2E1, SRSF7, NPM3, STOML2, PCYOX1L,
HNRNPF, PRKDC, COQ3, NOLC1, DNPH1, QRSL1, MRPL16, PMS1, OXLD1, CENPF, PTCD3, FUS, TUBGCP5, WDR77, GEMIN4, UNG, QTRT1, ADSL, CENPU, TMEM14A, HSD17B10, RPL39L, HMGN2, BLCAP, ZBED5,
CDCA4, STX10, CYREN, MPZL1, FBL, HYAL2, TTC27, CENPN, PFAS, TIMELESS, RIC8B, GCSH, URB2, TCTN3, ELP5, THOC1, NEIL3, GATB, TMX1, POLR3K, SLC25A12, BORA, PRPF4, ANP32A, TASOR,
AGPAT1, FEN1, MAT2B, CAAP1, NIF3L1, TSPAN4, GMNN, CDC7, ZMYM1, RPP25, NOP16, BANF1, PNRC2, NME4, RFC5, CPNE3, SHCBP1, PLS1, ZWINT, KNTC1, HELLS, TYMS, NDUFB6, TRMT61B, MCM9,
FJX1, PCLAF, NUDT1, RNFT2, POLE, TIA1, SPPL2A, KDM1A, NDUFA7, OAT, LBR, ZDHHC6, PLGRKT, ACP6, RACGAP1, HNRNPM, IFRD2, RPP40, EML4, DHRS7, FAT2, AKAP7, ANGEL1, ABHD10, BUB1B,
FASTKD3, INTS8, ETFB, PCCB, BARD1, MSH2, EIPR1, MRPS7, KIAA0586, EXOSC5, LAPTM4B, VAV3, SLIRP, MRPL46, SMARCE1, PAICS, SIVA1, TUBGCP4, NDUFA8, RFC4, SKA1, ATRAID, RUVBL2, LSM5, DBF4,
PRPF8, PRMT1, NPDC1, HAVCR1, WDR43, CS, HACD3, TOMM22, LOC128966622, ALG8, PSMB9, NIPSNAP2, MCM4, PHOSPHO2-KLHL23, CASP8AP2, FKBP3, MPHOSPH10, MAK16, DCLRE1A, MDC1, NHLRC2, SRSF3, LDHB, PRKX, PIGN,
HNRNPA3, XRCC5, JADE2, PROS1, LCMT2, LY6E, SNRPD2, TCEAL4, CCNE2, ATAD2, IDH3B, NDUFS3, ALG6, GCDH, HSPB1, BTN3A2, FXN, COASY, LIAS, PSME3, TYRP1, ATP5F1A, APRT, EPB41L2, TWNK,
HMGB1, PIGF, ROBO4, SUPT16H, GART, CKS2, DNA2, TSFM, APPL1, CEP192, FTO, TTC19, TFDP1, LYSET, UCHL5, IMPDH2, FANCF, ZNF551, TFB2M, SMU1, PSME3IP1, ARHGAP19, PUS1, DHRS11, LSM7,
ARHGEF6, UBXN8, LGALS3BP, PARP2, GTF2A2, TCTN1, PUS7, ATP5PO, APEX1, TMX2, DPYD, DCTPP1, WEE1, MRPS22, TMEM168, BRIX1, RABEPK, METTL4, FANCG, SNX10, SMNDC1, TMEM177, ADISSP, CKMT1A, NUP205,
PMPCA, BUB1, TTF1, MRPL23, ABCE1, ATF7IP2, ZBED8, KIF20B, SLC25A46, ZBTB24, KIFC1, DUS1L, CCNG1, TMEM39B, GPD1L, TCOF1, UQCRC2, TIPRL, ANAPC5, PGM1, RAD51AP1, ECHDC1, TSEN2, BUB3, KANSL1,
MRPS30, ATP5MC1, MELK, CHEK2, PAGR1, SLC35F2, PA2G4, PIK3R3, RAN, MFF, TMEM106C, CLCC1, ZNF32, NCAPG, MECR, PARP16, ANAPC15, MCUB, NAE1, STEAP3, POLA2, PCF11, FHL5, DNAAF5, ELP4,
MPV17, TRIM28, EXOSC9, SMARCD2, ENG, LY75-CD302, POLR2K, ICAM3, COG2, NDN, RBM14-RBM4, LSM6, UBE2S, ABT1, RNASEH1, RFX5, ERAP2, SNRPC, TP53RK, CCDC51, UBAC1, GCA, LUM, RYK, GNG4,
TM2D3, ARB2A, ADPGK, CKS1B, SSBP1, APIP, PLK4, ID3, BRCC3, BDH1, HEATR1, UBA2, RRP9, TCEAL1, INTS9, SCARB1, HMGN1, RBKS, UMPS, DPH2, LOC100533997, MRPS34, NUP88, CHURC1-FNTB, ERI2,
PRR15L, DFFB, NOL8, SEMA4D, GPHN, OAS3, SAMM50, RTL10, EEF2KMT, METTL3, MRTO4, CRIP2, GALNT14, SMIM8, ARHGDIB, CNBP, GEMIN2, AP3M2, PUM2, RNF138, MRPL39, TOR3A, POLR2G, HMGN4, CHAF1B,
JPT2, MYO5C, NOL11, SYBU, FXYD2, SNRPA1, ERLIN1, NDUFS6, FABP6, EIF3K, DEK, SNRNP25, E2F8, MRPL3, VAV1, MYBL2, FBXO9, MAGEA2B, CHAF1A, DDX50, NUP107, COA1, USP19, CSTF3, LAS1L,
SRMS, ZSCAN5A, MTERF3, YWHAE, RCAN2, PRRC2A, MTHFSD, TK1, ZNF200, SYNJ2BP, BRD3, ZDHHC13, ATP5PB, LSM3, NVL, COX15, WDR12, POLD2, COQ6, ANP32E, ANKRD49, MATR3, CTCF, RSBN1, SUOX,
TRIM6-TRIM34, LYPLA1, CDC23, CPVL, OGFOD1, SLC27A3, SHQ1, GET1, TFAP4, HLTF, PRIM1, MAP3K5, RRM1, CENPI, TIMCC, RAB33B, CUEDC2, SULT1E1, XPO1, LRP3, C2CD5, NIT2, TMSB10, SF3A3, VBP1,
FABP5, FZD6, CWF19L1, POLR2F, POLA1, SMARCD3, PDHB, LDAH, PDCD2, PDCD6, LRRC20, HIRIP3, NDUFV2, HSPA14, NME1, COLGALT1, CENPX, GNPDA1, RXYLT1, TSC22D3, QARS1, SELL, EIF2AK2, RAB5C, EMC8,
GLCE, PAQR4, NETO2, E2F5, HEATR3, ISOC1, EXOSC2, AKT1, TFAM, ATG5, PPIH, RESF1, RNF130, SLC9B2, PRKAR2B, RAD54B, AK8, CEL, NDUFAB1, SRSF6, AGPAT5, KAT2A, ARHGAP11A, EVL, TRIM27,
CLN6, CTSO, MRS2, PCMT1, SCML2, CPSF6, URI1, SCG2, FRG1, SYPL1, GTPBP8, FBXO17, MCRS1, HMG20B, SELENOW, RRP15, SDAD1, RNFT1-DT, LDHD, RASSF7, CISD1, TIMM23, RBP1, DSCC1, CFAP298,
SAA4, ZBTB25, RABL6, TAF9B, NUDT6, PON2, TEDC2, EEF1E1, MDH1, UNC119B, CCT4, PRKCB, RALGDS, QTRT2, IGFLR1, GTPBP3, RHOT1, OSGEP, MPC2, RBM8A, ENOSF1, FARS2, MCCC2, SH2B1, RANBP6,
PNPO, NUP62CL, CUTC, TRA2B, ALDH7A1, TUBGCP3, ZWILCH, TRMT13, HNRNPA0, CLNS1A, ISOC2, NMI, PTGES3, ELAVL1, APOBEC3C, FUBP1, NME3, MGST2, ENTR1, NAP1L4, MRPS14, FASN, SCAP, CDC25A, HDHD5,
SINHCAF, CD58, ZNF211, RANBP1, NOP56, CDC123
